Fenofibrate-250 uM in DMSO-Rat-Primary rat hepatocytes-0.67d
Rattus norvegicus, Enrichr library DrugMatrix

Set type: genes differentially expressed in rat or human cells and tissues after a compound
Resource: https://ntp.niehs.nih.gov/drugmatrix/

Up-regulated or higher (274):
A2m, Abcb11, Abcd3, Acaa1b, Acaa2, Acadl, Acadm, Acads, Acadvl, Acat1, Acox1, Acsl1, Acsl3, Acsl4, Adh1c, Adtrp, Ahcy, Aig1, Alad, Aldh3a2, Aldoc, Amfr, Anpep, Apoc1, Apol9a,
Armc10, Atp5mc3, Baat, Bach1, Banf1, Bnip3l, Bsg, C13h1orf115, C1qb, C1qbp, C1qc, Ccl6, Cd36, Cd74, Cdv3l1, Ces1c, Chkb, Chpt1, Cidea, Cisd3, Clpx, Cmbl, Coa5, Comtd1, Cox14,
Cpt1a, Cpt1b, Cpt2, Cr1l, Crat, Crot, Csad, Ctdsp1, Ctsl, Cuta, Cxxc5, Cyb5a, Cyp1a1, Cyp1a2, Cyp2e1, Cyp51, Dapk1, Decr1, Desi2, Dgat2, Dhrs1, Echdc1, Eci3, Eef2, Egln1,
Ehhadh, Eif4ebp1, Enc1, Ephx1, Ephx2, Erp29, Esam, Esd, Etfb, Ets2, Exosc4, F10, Fabp1, Fads1, Fbp1, Fbxo9, Fbxw5, Fcgrt, Fgfr2, Flna, Fndc3b, Fth1, Fuca1, Furin, G0s2,
Galnt2, Gars1, Gckr, Gfer, Gk, Glod5, Glul, Gpnmb, Grhpr, Grpel1, Gsta2, Gstt3, Guk1, Gys2, Hacl1, Hadh, Hadhb, Hbs1l, Herpud1, Higd1a, Hmga2, Hnrnpm, Hspa8, Hspe1, Idi1,
Immt, Irak1, Itpa, Kansl2, Kdelr2, Lactb2, Lamtor1, Lcn2, Ldha, Lhpp, Lman2l, LOC120102456, LOC364802, Lrp1, Lrpprc, Lypla2, Macrod1, Mat1a, Mbd3, Mdh2, Mgmt, Mif, Mlycd, Mrpl17, Mtarc1,
Mtarc2, Mvd, Napa, Naxe, Ndufa3, Ndufaf8, Ndufb11, Ndufb8, Nipsnap1, Nlgn2, Nomo1, Nr0b2, Nudt7, Odc1, Oplah, Orm1, Osbpl9, Park7, Pdk4, Pecr, Pex11a, Pex19, Pgp, Pgrmc2, Phb2,
Phlda3, Pitpnb, Plat, Plbd1, Plpp3, Pmvk, Pnpla2, Pnrc1, Popdc2, Ppcs, Prelid1, Psma2, Psmb3, Psmd11, Psme1, Psmg1, Ptpa, Pts, Pttg1ip, Pxmp4, Rab17, Rab38, Rad23b, Rarres2, Rbis,
Rbp1, Reep6, Retsat, RGD1561181, RGD1564906, RGD1565157, Rhbdf1, Rheb, Rnf128, Rnls, Rps17, Rps3a, Rtn4rl1, Rxrg, Sar1b, Shmt2, Slc22a18, Slc25a20, Slc27a2, Slc34a2, Slc4a4, Slc6a13, Smad5, Smox, Smpd1,
Snx3, Sod1, Sod2, Sorbs1, Spc24, Sptbn1, Stard10, Stbd1, Stt3b, Sub1, Sumo3, Swi5, Tbca, Tecpr1, Tgm2, Tm4sf4, Tm9sf2, Tmed9, Tmem134, Tmem147, Tmem14c, Tmem150a, Tmem254, Tmem50a, Tmem97,
Tmem98, Tor3a, Tprg1l, Tpst2, Tpt1, Ttyh3, Txnip, Tyrobp, Ubqln1, Ucp2, UGT1A6, Ugt2b15, Uqcrh, Urah, Urod, Use1, Vdac2, Vegfa, Vnn1, Wbp2, Wdr45, Xylb, Yars1, Zfp36l1

Down-regulated or lower (326):
Aasdhppt, Abcc2, Abcf1, Abhd17c, Abhd2, Acot9, Acta2, Actr10, Adm, Adss2, Ak3, Akr1b15, Akr7a3, Alb, Alcam, Anxa5, Ap3m1, Apcs, Apoa1, Apoa2, Apoa5, Apoe, Arf4, Arl6, Arl6ip5,
Atosb, Atp1b3, Atp5f1a, Atp5f1d, Atp5mc1, Atp5mc2, Atp5pb, Atp6ap2, Atp6v0b, Avpr1a, Azgp1, Babam2, Bag3, Bcas2, Bmp1, Bri3, Btf3, C10h5orf15, C17h6orf62-ps1, C18h18orf32, C1s, C3, Cacybp, Calm2, Camk1,
Canx, Cav1, Cavin3, Ccl2, Ccn2, Cd14, Cd1d1, Cdc42, Cdc50a, Cdh1, Cdipt, Cept1, Cfi, Cfl1, Churc1, Cib1, Cldn3, Clta, Clu, Cnih4, Cnp, Cnppd1, Comt, Cops9, Copz1,
Cox17, Cpb2, Cryab, Cstb, Ctsd, Cxcl1, Cxcl11, Cxcl16, Cxcl9, Cyb561, Cycs, Cyp2c22, Cyp3a18, Ddx24, Degs1, Depp1, Dio3, Dnaja2, Dnase2b, Dnlz, Dnpep, Dot1l, Dsp, Dstn, Dus1l,
Dync1i2, Ebpl, Eef1b2, Eef1g, Eif2s1, Eif2s2, Eif3a, Enpp3, Epcam, Etf1, Ethe1, Fam32a, Fbxo7, Gabarap, Gadd45a, Gbe1, Gc, Gclc, Gdi2, Glmp, Gnpnat1, Gpx2, Gspt1, Gstm1, Gstp1,
Gtf2h5, Hao2, Havcr1, Hip1r, Hmgn1, Hmgn3, Hmox1, Hnrnpa1, Hnrnpf, Hp, Hprt1, Hrg, Hsbp1, Hsd17b6, Hsd3b7, Hspa5, Hspb8, Il1rap, Ilk, Itih3, Ivns1abp, Jkamp, Kcna2, Klc1, Klf6,
Pnp, Lamp1, Lamp2, Lcat, Lgals8, LOC100910973, Lsm5, Lsr, Lurap1l, Magt1, Manba, Micos10, Minpp1, Mpc1, Mrfap1, Mrpl32, Mrpl41, Mrpl53, Mrpl9, Mrps23, Mrps35, Mst1, Mtpn, Myadm, Myh9,
Nae1, Ndfip1, Ndufb10, Nfe2l2, Cbfb, Ninj1, Nipsnap3a, Nit1, Nme2, Npm1, Nsun2, Osgin1, Ostf1, P4hb, Pah, Papolb, Pawr, Pcbp1, Pdcd6, Pdcd6ip, Pdlim5, Pfdn1, Pfdn5, Pgap6, Pgk1,
Pgrmc1, Pigr, Pip4p2, Plbd2, Plekhb2, Plk2, Plpp2, Plrg1, Pole4, Polr2f, Pon1, Pon2, Ppa1, Prdx1, Prdx2, Prdx4, Prps1, Prr13, Psma1, Psma4, Psma5, Psma6, Psmb7, Psmc5, Psmd4,
Ptgr1, Ptprj, Rab11a, Rab11fip5, Rack1, Ran, Rbbp7, Rexo2, RGD1309362, Rida, Rnase4, Rnh1, Rpl10, Rpl10a, Rpl12, Rpl23, Rpl29, Rpl39, Rpl6, Rps10, Rps11, Rps15, Rps19, Rps20, Rps5,
Rpsa, Rras2, Rrp7a, Rsl1d1, S100a10, S100a13, S100a16, Sdcbp, Sec11a, Sec11c, Sec22b, Selenbp1, Selenof, Selenop, Selenow, Septin2, Serp1, Serpina10, Serpina3c, Serpina3m, Serpina3n, Serping1, Slc25a3, Slc2a2, Slc35e3,
Slc3a2, Slc40a1, Slc48a1, Smim7, Snrnp27, Snrpel1, Snw1, Sorbs2, Spcs3, Spp2, Sqor, Srsf11, Srsf5, Srxn1, Ssr2, Stmn1, Sult1e1, Tagln2, Taldo1, Tbce, Tceal9, Tcp1, Tes, Tmed2, Tmem205,
Tnfrsf12a, Tpm4, Trir, Tsc22d1, Tspan3, Tuba1b, Tubb4b, Tubb5, Txn1, Txndc12, Txndc15, Ube2g2, Ube2z, Ugdh, Ugp2, Uso1, Usp3, Usp5, Vdac3, Vps25, Vtn, Wsb2, Ywhah, Zc3h15-ps3, Zfx,
Zwint
